# MCF7 TRANYLCYPROMINE 10UM 24H

Organism: Homo sapiens
Source: Enrichr library Sciplex Drug Perturbation Signatures 2025
Set type: genes differentially expressed after treatment with a drug or compound
Resource: https://jaspar.elixir.no/

Up-regulated or higher (500):
KLHL25, RPSA, HACL2, CNNM2, RERG, ACTN1, STAU2, LMCD1, PARP4, PTPN1, TMEM87A, HSPB1, NUP107, CCNI, SLMAP, MLEC, CEP135, BCL2, PGR, SLC35E1, PITPNC1, SNED1, GOLGB1, FLNA, HSH2D,
DENND1B, FRK, ABHD3, TTBK2, SAR1B, ANP32A, VMP1, WASL, RPS11, TTL, CLSTN1, ZDHHC24, PROC, DCP1A, ARPP19, RBM3, USP32, TOR1AIP2, ELOVL2, IQGAP1, LRP8, SHISA5, RPL35A, SH3KBP1, DNM1L,
KDM4B, SERPINA3, B4GALT1, PRXL2A, TBCD, OASL, PODXL, ZER1, N4BP3, RAD51C, CHCHD3, TMEM120B, TDRD3, USP43, RNF168, SURF4, COBLL1, NEBL, NHS, SLCO3A1, SPTBN1, BLTP3B, CST3, IKBIP, TLK1,
ADAM17, RPL9, OVOL2, FTO, CACNA1D, AUTS2, PER2, CLOCK, NRIP1, PGM2L1, PSMD13, CERK, SYAP1, MAP2K1, MZT2A, MTREX, IMMP2L, ANXA2, RAB11FIP1, MSI2, CCND1, SLC7A1, MDM2, DOCK4, PSPC1,
KIAA1958, EIF4G3, ARHGDIA, EP400, ITGA2, LY6E, PPM1E, UBE4A, EIF3B, SEC61A1, CSDE1, IREB2, PPL, ATM, RPS2, H1-10, IL6ST, NEDD9, AHCYL2, RBM10, ZMYM5, XPR1, DIP2C, ARHGAP12, COL4A5,
TIMP3, CEP170, ZMYND8, ARSG, PKM, TASP1, MAST2, CALR, MUSK, PEMT, MYBL1, ZBTB20, SSBP3, PALS2, MAST4, PDZD8, PPM1D, CTNNA1, KPNA4, WARS1, ABCA3, KIF13A, RGS17, PARD6B, RTN4RL1,
IER3, DGKH, IP6K1, COL5A1, BIRC6, TMEM205, RPL18, MYO9A, ADAR, EPS15, RRP1B, SYT12, EGR1, HSPD1, QRICH1, DAAM1, PPM1G, SEPHS2, MUC1, PDZRN3, BRD4, GDNF, CERT1, THSD4, EHBP1,
STK10, COA1, PRSS23, CYRIB, CBFA2T3, CYP20A1, ST3GAL3, KTN1, ARIH1, BMP7, LDLRAD4, FASTKD1, RSL1D1, GALNTL6, WAPL, PIGU, NCOA6, CDPF1, ARID1A, TPM1, EPB41L2, CCDC6, ATP6V1C1, AOPEP, REV3L,
SIPA1L3, MED13L, TMEM65, SLC44A2, RMND5B, SCD, KRI1, TTC17, ZEB1, RCOR1, SLC25A25, CERS6, WWC1, PABPC1, LDOC1, GPRC5C, PARD3, DDX39B, SPPL2A, NR4A3, FDPS, RPL15, MAF1, LOC102724023, LGALS3,
LANCL1, EHMT1, TFAP2C, EEF2, MYOF, IER2, NAV1, LAMTOR1, RPLP0, ITGB5, ARTN, MECP2, NFATC2IP, MAVS, COPE, THOC7, TNRC6B, TOB1, COL18A1, NUCB2, CELF1, KYAT1, LGR4, SKIL, EPS8,
RPL6, ELOVL5, SQLE, PPP6R2, RAB20, COP1, YWHAZ, LARP1, GDE1, TMEM131, RTF1, NSD1, PRAG1, TUG1, RPS21, ZNF146, NUP54, TEX14, HOOK2, DHX30, ZNF609, UBB, GBE1, MDGA2, PRKAG2,
DST, MARCHF7, R3HDM1, UGDH, PRKAR1A, APLP2, NFIB, LITAF, RABGAP1L, OSGIN2, RBM15, TSTD1, TMEM44, TRIM56, RASGRP1, VHL, TAF3, ANKRD28, NRG3, ADISSP, RPS17, WIPF1, CEP112, UBE2Z, FBXO31,
FLNB, ELP2, SACS, HSPA1A, CACNG4, CTSD, MAPKAPK2, TTC28, DLC1, RPS13, VPS13A, SLC35B1, NPNT, TIAM1, RHPN2, CPA6, GPHN, TTC7B, HNRNPR, KLHL36, STC2, POGZ, PACS2, ERBB3, SMAD3,
CERS4, FAM13B, AXIN1, MBTPS1, P3H1, RPL37A, CDK19, TANGO6, ATRNL1, RPS7, ATF7IP, MICU1, BAZ1A, DIAPH2, GMDS, ADIPOR2, CUTA, OSBPL10, ESYT2, RPLP1, SERBP1, SHLD2, TM7SF2, BBX, PTPRK,
PARD3B, SLC16A6, DCAF7, SMC3, IL27RA, TFF1, GNB1, HIP1, FHL2, MTSS1, RNF115, NT5C3A, CTDSPL2, H3-3B, GSN, EFR3B, MORF4L2, TMX4, VAV2, INPP4B, MYADM, TAGLN2, RPL23, SDK1, ARF4,
ZMYM4, TCF3, QTGAL, TXNDC16, PAWR, ATF7IP2, SH3D19, SPSB1, DUT, ABHD2, TUBB, MDK, GOLIM4, GPHRA, COX7A2, RPS16, FNBP1, DYNC1H1, EIF4B, GRAMD1A, TRIM37, ST3GAL2, MAZ, TSPAN12, CNBP,
RPL13A, TANC1, BCAS3, CENPF, GPC6, BAZ1B, FLOT1, TUFM, CAMK2G, CSNK1A1, LOC112694756, DYM, STARD10, SEMA3B, NCOA3, HSCB, GALNT15, ANXA6, CCDC170, SPG11, IFIH1, DENND5B, KDM5B, PREX1, LCOR,
ST3GAL1, GNAI2, MRPL13, DIP2A, MYH9, GTF2IRD1, CANX, RPS6KA5, GREB1, RNFT2, DHDDS, GPRC5A, UST, PTPRE, OTUD7B, CENPP, TCF25, PCNX1, ASAP1, ARHGEF3, VKORC1, EPRS1, TRAM2, DSCAM, LDLR,
CTBP2, CYP24A1, NECAB1, HP1BP3, TTC3, MALRD1, NBEA, GNB5, MAPK10, GABPB1, PKIB, SOS2, PCSK6, MTCL2, TULP4, ECHS1, CATSPERG, OPHN1, CAMSAP1, PCYOX1, NIPSNAP1, PHACTR4, WDR20, ARL15, CPPED1,
CLDN3, ZRANB3, TUBA1B, RPL30, MPHOSPH9, SMG6, AHNAK2, COPS9, COX8A, MAD1L1, B2M, POU2F1, ASXL2, BICD1, HIF1A, TPM4, FUT8, BABAM2, SYNCRIP, TAPBP, NUCKS1, ATP8B1, XRRA1, SRGAP1, GRID1

Down-regulated or lower (498):
EIF3E, R3HDM2, XRCC5, PDXK, NDUFB9, ZFHX3, PANK2, GALK2, FDFT1, NRCAM, FBXL17, GNAS, RAB2A, ARHGEF9, DROSHA, MPP7, MTMR3, TRPS1, RPS29, BCAS4, EPB41L5, TBC1D9, ATXN7L1, CDK13, ATG7,
PFKL, KIAA0753, DNAJC1, HLA-E, TCF12, TSC22D2, ACBD5, LRIF1, TOP2A, RPRD2, MED13, FRMD5, STARD7, DHRS7B, ESR1, CADPS2, SPIRE2, CD58, RPL8, FOXP1, CHLSN, ADCY1, MAGT1, CFAP44, HIVEP3,
BAIAP2L1, CAMSAP2, MBD5, TUBB4B, GPR107, FGF13, TRIM33, MORF4L1, GPSM2, DDAH1, CD151, CHURC1-FNTB, WDFY3, TCF7L2, MROH1, HAT1, HDHD3, FAM241A, DTNA, PITPNB, HSF1, ECPAS, GSE1, ARPC2, KIF14,
CNOT10, RFWD3, ALCAM, CBFB, PRDX5, LRBA, TNK2, GCH1, KRT19, ARFGEF2, MED25, SHTN1, WWP1, MAP7, SLC19A1, BAZ2B, LYPD6, TMEM131L, IQANK1, TPD52L1, LPCAT1, AKAP9, SIPA1L1, SEL1L, ZBTB11,
TRA2A, MAP4K4, RC3H1, EIF1, OGA, PRKCI, RAB22A, PAFAH1B1, ATP11C, JARID2, CAV1, POTEF, TFF3, CAPZB, COG5, GPR137C, STIP1, NCOR1, RAD51B, KCMF1, NUP210L, ADAMTS19, MRTFA, CELSR2, RNF213,
MFSD8, TMEM64, CNKSR3, ANKS1B, KDM2A, SLC25A29, LHPP, MCCC2, RAD18, INSIG1, TMEM258, XRN1, KRT18, CBX3, SYNE2, UGCG, CLSPN, MKI67, PPP2R5E, NPEPPS, KRCC1, TACC1, PUS7, UBA1, SHROOM3,
HELZ2, EIF3I, ASH1L, RPS28, USP22, CUX1, GFRA1, TMOD3, RPS6, FOXK2, CAPNS1, AKT1, PLEKHA6, SHANK2, MICAL3, RALGAPA1, LMNA, IFITM3, ATP2B1, S100A11, ETFA, EPHA4, TPM3, HMOX2, TRPM7,
CUL3, ITGAV, SYTL2, PIK3R1, SEC24D, AREG, SENP2, CALM1, DBNDD1, SH3BGRL, URM1, NFAT5, ARID4B, KIF21A, SRPK2, RAB11A, ASAP2, CPLANE1, LLGL2, BMPR2, BTN3A3, ENSA, RPN1, BRAF, RTF2,
JMJD1C, DEPTOR, MAP3K2, PKP4, PPP2R3A, HELZ, SENP6, ISG15, PHAX, NUP153, RORA, MBTD1, ANKFY1, RNF169, ERBB4, MAP3K1, ANKRD11, NAA15, BRD8, ACACA, SLC20A2, SLC12A2, TTLL10, LGALS12, UBC,
ELF2, TMF1, SDF4, MAP3K5, AHNAK, CALCR, TEX10, NF2, GNAQ, IFI6, HUWE1, IDH2, AGAP1, SS18L1, PHB2, DNMT1, TMEM178B, NOS1AP, PRKCE, UBA6, SYT10, KRT8, GAN, FAF1, MLLT3,
RNASE1, ZFAND3, CDC14A, ZNF236, TMED3, WWOX, CSTPP1, SREBF2, DCTN4, MPG, MYCBP2, AAGAB, RNPS1, TMEM164, ASPM, ARHGAP24, USP6NL, STRBP, PRR11, SMC4, PLEKHF2, FANK1, CLIP1, PHF3, RPL31,
NELL2, SPTLC2, RPS25, TTC6, WAC, ACTR2, PIGB, EVL, IGFBP5, DPYD, CMIP, SETD5, P4HB, KCNMA1, GTF2I, MAP3K11, ACAD9, TRIP12, KCNK6, KIAA1671, ZMYM1, TMCC1, CLIC1, SIK3, NF1,
H2BC5, PPA1, GALC, SLC1A5, PSMC5, FNBP4, CRBN, TAF15, ATP1B3, RPS23, SVIL, POLR1A, BTAF1, LMTK2, TRERF1, MAP2K4, CATSPERB, NRP1, ACAP2, CEP350, SUMF2, OXR1, VPS13B, KIF16B, SPOP,
PICALM, BICDL1, PSMD6, CAPZA1, DOCK1, PBX3, YY1AP1, ATXN1, NBEAL1, PTPN14, KIF5B, TAC4, TBC1D32, SKA2, SETDB1, MYO1E, LARGE1, GNB2, KPNB1, TOM1L2, EPHA7, ARID2, PAPOLA, PDE7A, MYO16,
ST6GALNAC2, STK38, SEC31A, ZFC3H1, RBM47, OSBPL11, SLC24A3, LIMS1, TAOK3, RASA2, AP1M2, UTRN, TNRC18, PDXDC1, XBP1, MYO1B, H2AC6, MASTL, PCDH7, ITGB1, CEP95, PIK3C2A, SLC7A2, DCPH1, SMIM44,
G2E3, FMN1, VKORC1L1, TRRAP, DCDC2, SH3BP4, SPTSSB, MAP4, PHLPP1, FIS1, ESRP1, DESI2, RC3H2, SNX29, IBTK, EIF2AK2, IL10RB, AGO2, CRIP2, PPP1R12A, TUT7, MYO5C, TPT1, MARK2, GATAD2B,
RAB6A, ZNF516, UBE2G1, BRIP1, STRN3, CTCF, FRS2, STARD13, ZNF431, OST4, DENR, DSPP, PIP4K2A, RACK1, TOP6BL, MKLN1, STIL, TOP1, RUNX1, FAU, OPA3, PIK3CB, BCAS1, SEMA3C, RPAP2,
ATXN7, ACYP2, ATP2C2, THRB, NQO1, DYNLL1, TM7SF3, CTNND2, CA4, ELOF1, UVRAG, SERINC1, SMYD3, ST8SIA4, DNAAF9, KMT2E, ERP44, AGR2, FRYL, PTPN21, GNGT1, PPDPF, PLK2, CCSER1, STYXL1,
DCAF10, SBNO1, NT5C2, RUSC2, SYT1, DNAJB6, ITPRID2, SPOPL, UBXN7, ACTG1, CCDC47, TSTD2, OLA1, ATOSA, PAPSS2, PKN2, PTPRJ, METTL16, PCBP3, TANC2, MELK, GLCCI1, TMED8, GSK3B, VDAC1,
BRWD1, ASTN2, RNF130, CD63, TMTC2, GNA14, BPTF, SLTM, TMSB4X, KPNA1, ARHGAP35, TUBD1, UBE2E1, PPP2R5C, CCDC171, ZNF107, PLXDC2, LYPD6B, MYH14, SLC4A10, PRKDC, FBP1, SLC39A6
